# GSE77857_3_v_2_bach2_mouse

Organism: Mus musculus (genes given as human orthologs)
Source: Harmonizome dataset RummaGEO Gene Perturbation Signatures
Set type: gene perturbation
Association: gene-gene perturbation associations by differential expression of genes across RNA-seq samples from NCBI GEO
Measurement: gene expression by RNA-seq

rnaseq d5 invitro wt stim strain c57bl/6 spleen sample type stimulation /variation wild pre activated cd8+ cells vs rnaseq d5 invitro ko stim strain c57bl/6 spleen sample type stimulation /variation bach2 / pre activated cd8+ cells (RummaGEO, )

Increased expression (57):
AMFR, ARPC5, ATP5PB, BCL10, C1orf21, C1orf53, CALM2, CEP350, CKS2, CLK3, CLPTM1L, CTSS, CUL4B, DDB1, DNAJA2, EDEM3, GLUL, GNG5, GPALPP1, H3C13, HECTD1, HMGN2, HNRNPU, IER3IP1, JUND,
LAMC1, LAMP2, LIMS1, MAP4K2, MTNR1B, NIBAN1, NRBP1, PPM1G, PSAP, QSOX1, RANBP2, RASGRP2, RBL2, RNASEL, RNF2, RPF1, RPL7L1, SASH3, SATB1, SEMA4D, SMAD2, SRSF7, STX6, SUN2, SWT1,
THOC2, TRMT112, TRMT1L, TSEN15, USPL1, XPR1, ZDHHC18

Decreased expression (56):
DUT, CRIP1, PTPRA, ATP8B4, ERCC6L, PRRT1, AGPAT1, H1-1, HIPK3, SYDE1, ASB6, DIS3, NCK2, GNA13, KCNJ8, API5, B2M, CIP2A, PRRT2, MAD2L1, MADD, KCTD10, DPH5, CXCR3, UXS1,
ATP1B1, TBCB, PDE8A, IFNAR2, CASP2, RB1, ARHGAP15, NONO, LAMB3, DDX1, EXOSC6, CYB5A, CUL1, ARHGAP1, PSMB9, IMMP1L, CAPRIN1, BSG, TPP2, BUB1B, CTSB, EIF2S1, BCL2L12, CEP57, EIF3F,
POGLUT2, PLCG1, EZR, PDIA3, TSLIG2, EZH2

Study: GSE77857
Link: https://rummageo.com/term-search?q=GSE77857
